propylthiouracil-4157
Homo sapiens, Harmonizome dataset CMAP Signatures of Differentially Expressed Genes for Small Molecules

Set type: small molecule perturbation
Association: gene-small molecule associations by differential expression of gene following small molecule perturbation
Measurement: gene expression by microarray

Increased expression (100):
FAM182B CDH5 GRM8 PRODH2 CARD10 FCN1 CFAP69 ERG CYRIB DMPK RUNX1 CNTLN ALB MTMR7 HLA-DPA1 SNED1 IFIT1 ADGRE2 MTSS2 FAM149B1 GRK5 KRT17 ARMCX4 ASCL1 XCR1
CRYBG2 EPHB1 LBP CD96 RUNX1T1 ADGRE3 IL7R ADAM23 ADAM12 LLGL1 SIGLEC8 PRKCA OGA ELMO1 BHMT2 ZFP36L1 KRT38 SLC5A1 NXF2 NR6A1 PPFIBP2 CASR TMPRSS6 DVL2 NDUFA2
UGT2B15 PLAT PARVB CYB5R2 MCAM SH2D2A CD7 ZNF407 ITGA7 CDH11 ADGRG1 SLC6A13 SPIB NTRK2 CASP4 PDAP1 KCNAB2 NPHS2 BTF3P11 RAC2 ANG TASL SPTB RGS9 CAMK2B
PADI3 WRNIP1 PRPH2 SEMA5A PRR16 PRKG2 SLC16A5 ABCB6 CASP10 HS3ST2 ADAM8 TRIM29 NTF3 EPM2A ALDH1L1 FZD10 PKNOX2 POU1F1 SYT2 TRPC3 MBD2 FGB CCKAR ERG28 KIR2DL3

Decreased expression (98):
- PTPRCAP (protein tyrosine phosphatase receptor type C associated protein)
- AGPAT3 (1-acylglycerol-3-phosphate O-acyltransferase 3)
- PCDHB3 (protocadherin beta 3)
- HOXA4 (homeobox A4)
- BCL6 (BCL6 transcription repressor)
- OR2B6 (olfactory receptor family 2 subfamily B member 6)
- ZNF573 (zinc finger protein 573)
- MAP3K8 (mitogen-activated protein kinase kinase kinase 8)
- RUNDC3B (RUN domain containing 3B)
- VEGFB (vascular endothelial growth factor B)
- FGD6 (FYVE, RhoGEF and PH domain containing 6)
- KLK5 (kallikrein related peptidase 5)
- AP1S1 (adaptor related protein complex 1 subunit sigma 1)
- MTCP1 (mature T cell proliferation 1)
- RAB3IL1 (RAB3A interacting protein like 1)
- HSD17B1 (hydroxysteroid 17-beta dehydrogenase 1)
- CBX8 (chromobox 8)
- LOC729164
- MRPL41 (mitochondrial ribosomal protein L41)
- ARHGAP4 (Rho GTPase activating protein 4)
- NOCT (nocturnin)
- CAMK4 (calcium/calmodulin dependent protein kinase IV)
- KIF13A (kinesin family member 13A)
- GRTP1 (growth hormone regulated TBC protein 1)
- GABPA (GA binding protein transcription factor subunit alpha)
- FAM120C (family with sequence similarity 120 member C)
- VN1R1 (vomeronasal 1 receptor 1)
- SNTA1 (syntrophin alpha 1)
- PIP5K1A (phosphatidylinositol-4-phosphate 5-kinase type 1 alpha)
- HTR1E (5-hydroxytryptamine receptor 1E)
- ANKH (ANKH inorganic pyrophosphate transport regulator)
- TRIM36 (tripartite motif containing 36)
- FRMD1 (FERM domain containing 1)
- H3C6 (H3 clustered histone 6)
- AHNAK2 (AHNAK nucleoprotein 2)
- GK3 (glycerol kinase 3)
- C1orf105 (chromosome 1 open reading frame 105)
- SLC52A1 (solute carrier family 52 member 1)
- KLRG1 (killer cell lectin like receptor G1)
- CBL (Cbl proto-oncogene)
- ZNF551 (zinc finger protein 551)
- GEM (GTP binding protein overexpressed in skeletal muscle)
- TBC1D19 (TBC1 domain family member 19)
- NAA80 (N-alpha-acetyltransferase 80, NatH catalytic subunit)
- RNF208 (ring finger protein 208)
- PLCD1 (phospholipase C delta 1)
- ERN1 (endoplasmic reticulum to nucleus signaling 1)
- TRAIP (TRAF interacting protein)
- SMIM14 (small integral membrane protein 14)
- GBP2 (guanylate binding protein 2)
- H4C6 (H4 clustered histone 6)
- CDK18 (cyclin dependent kinase 18)
- NIPAL2 (NIPA like domain containing 2)
- CWF19L1 (CWF19 like cell cycle control factor 1)
- DNMT3A (DNA methyltransferase 3 alpha)
- CRY2 (cryptochrome circadian regulator 2)
- DNM3 (dynamin 3)
- RHBG (Rh family B glycoprotein)
- DYRK3 (dual specificity tyrosine phosphorylation regulated kinase 3)
- AHDC1 (AT-hook DNA binding motif containing 1)
- B9D2 (B9 domain containing 2)
- CPEB3 (cytoplasmic polyadenylation element binding protein 3)
- DNAJB14 (DnaJ heat shock protein family (Hsp40) member B14)
- HLA-J (major histocompatibility complex, class I, J (pseudogene))
- MAPKBP1 (mitogen-activated protein kinase binding protein 1)
- SPARCL1 (SPARC like 1)
- SLC34A2 (solute carrier family 34 member 2)
- ERMAP (erythroblast membrane associated protein (Scianna blood group))
- KCNN2 (potassium calcium-activated channel subfamily N member 2)
- ROBO3 (roundabout guidance receptor 3)
- NALF1 (NALCN channel auxiliary factor 1)
- SUV39H2 (SUV39H2 histone lysine methyltransferase)
- HOXC10 (homeobox C10)
- SLC9A8 (solute carrier family 9 member A8)
- ZNF675 (zinc finger protein 675)
- C1QTNF3 (C1q and TNF related 3)
- ARHGEF17 (Rho guanine nucleotide exchange factor 17)
- LSM14B (LSM family member 14B)
- TTC4 (tetratricopeptide repeat domain 4)
- MACROH2A2 (macroH2A.2 histone)
- H2AC18 (H2A clustered histone 18)
- MAP3K2 (mitogen-activated protein kinase kinase kinase 2)
- RNF122 (ring finger protein 122)
- FAM131A (family with sequence similarity 131 member A)
- RPL10L (ribosomal protein L10 like)
- SIGLEC15 (sialic acid binding Ig like lectin 15)
- NRSN2 (neurensin 2)
- HROB (homologous recombination factor with OB-fold)
- TAF1A (TATA-box binding protein associated factor, RNA polymerase I subunit A)
- MOB3B (MOB kinase activator 3B)
- CCDC69 (coiled-coil domain containing 69)
- FAM76A (family with sequence similarity 76 member A)
- STAG3L4 (STAG3 cohesin complex component like 4 (pseudogene))
- FAM184A (family with sequence similarity 184 member A)
- TMEM184C (transmembrane protein 184C)
- APOLD1 (apolipoprotein L domain containing 1)
- TFF2 (trefoil factor 2)
- TMPRSS2 (transmembrane serine protease 2)
